Set: Abemaciclib_LS 180
Species: Homo sapiens
Database: Harmonizome dataset Tahoe Therapeutics Tahoe 100M Perturbation Atlas
Description: Abemaciclib perturbation in LS 180 cell line (Tahoe Therapeutics)
Set type: drug perturbation
Association: gene-drug perturbation associations by differential expression of gene following drug perturbation
Measurement: gene expression by RNA-seq

Increased expression (100):
- HSPA5 (heat shock protein family A (Hsp70) member 5)
- HSP90B1 (heat shock protein 90 beta family member 1)
- GAPDH (glyceraldehyde-3-phosphate dehydrogenase)
- EXT1 (exostosin glycosyltransferase 1)
- GOLGA4 (golgin A4)
- P4HB (prolyl 4-hydroxylase subunit beta)
- TPT1 (tumor protein, translationally-controlled 1)
- FTL (ferritin light chain)
- ATP2B1 (ATPase plasma membrane Ca2+ transporting 1)
- GFPT1 (glutamine--fructose-6-phosphate transaminase 1)
- CALR (calreticulin)
- EIF1 (eukaryotic translation initiation factor 1)
- RPS8 (ribosomal protein S8)
- RPS12 (ribosomal protein S12)
- RPL34 (ribosomal protein L34)
- RPS13 (ribosomal protein S13)
- RPL9 (ribosomal protein L9)
- DNAJC3 (DnaJ heat shock protein family (Hsp40) member C3)
- RPL37A (ribosomal protein L37a)
- PGM3 (phosphoglucomutase 3)
- HSP90AA1 (heat shock protein 90 alpha family class A member 1)
- RPS3 (ribosomal protein S3)
- RPL12 (ribosomal protein L12)
- HERPUD1 (homocysteine inducible ER protein with ubiquitin like domain 1)
- HM13 (histocompatibility minor 13)
- SEC24D (SEC24 homolog D, COPII component)
- RPS6 (ribosomal protein S6)
- SEC31A (SEC31 homolog A, COPII component)
- ERN1 (endoplasmic reticulum to nucleus signaling 1)
- ENO2 (enolase 2)
- RPL13A (ribosomal protein L13a)
- LURAP1L (leucine rich adaptor protein 1 like)
- RPS17 (ribosomal protein S17)
- RPS25 (ribosomal protein S25)
- PDZD8 (PDZ domain containing 8)
- RPS23 (ribosomal protein S23)
- TMEM65 (transmembrane protein 65)
- SQSTM1 (sequestosome 1)
- ISG15 (ISG15 ubiquitin like modifier)
- EIF2AK3 (eukaryotic translation initiation factor 2 alpha kinase 3)
- USP53 (ubiquitin specific peptidase 53)
- NUCB2 (nucleobindin 2)
- RPS2 (ribosomal protein S2)
- PPP1R15A (protein phosphatase 1 regulatory subunit 15A)
- FNIP1 (folliculin interacting protein 1)
- HDLBP (high density lipoprotein binding protein)
- DNAJA1 (DnaJ heat shock protein family (Hsp40) member A1)
- BRD2 (bromodomain containing 2)
- HIVEP2 (HIVEP zinc finger 2)
- BTBD9 (BTB domain containing 9)
- HSPA8 (heat shock protein family A (Hsp70) member 8)
- RPL11 (ribosomal protein L11)
- RPS29 (ribosomal protein S29)
- GK (glycerol kinase)
- RPS27 (ribosomal protein S27)
- COPB1 (coat protein complex I subunit beta 1)
- GADD45A (growth arrest and DNA damage inducible alpha)
- PDIA3 (protein disulfide isomerase family A member 3)
- UNC13B (unc-13 homolog B)
- TMF1 (TATA element modulatory factor 1)
- COPA (coat protein complex I subunit alpha)
- DDIT3 (DNA damage inducible transcript 3)
- ABHD3 (abhydrolase domain containing 3, phospholipase)
- UBC (ubiquitin C)
- GARS1 (glycyl-tRNA synthetase 1)
- SUPT5H (SPT5 homolog, DSIF elongation factor subunit)
- STAT3 (signal transducer and activator of transcription 3)
- RPS27A (ribosomal protein S27a)
- COG6 (component of oligomeric golgi complex 6)
- SEC63 (SEC63 protein translocation regulator)
- HYOU1 (hypoxia up-regulated 1)
- INTS6 (integrator complex subunit 6)
- RPL7A (ribosomal protein L7a)
- RPL21 (ribosomal protein L21)
- RPS5 (ribosomal protein S5)
- PNN (pinin, desmosome associated protein)
- SEC24A (SEC24 homolog A, COPII component)
- RND3 (Rho family GTPase 3)
- DNAJC1 (DnaJ heat shock protein family (Hsp40) member C1)
- PMM2 (phosphomannomutase 2)
- SIK3 (SIK family kinase 3)
- ERO1A (endoplasmic reticulum oxidoreductase 1 alpha)
- TRPS1 (transcriptional repressor GATA binding 1)
- MT1X (metallothionein 1X)
- SEC61A1 (SEC61 translocon subunit alpha 1)
- TMEM39A (transmembrane protein 39A)
- HSPH1 (heat shock protein family H (Hsp110) member 1)
- UFM1 (ubiquitin fold modifier 1)
- TFG (trafficking from ER to golgi regulator)
- EPB41 (erythrocyte membrane protein band 4.1)
- RPL23 (ribosomal protein L23)
- CALU (calumenin)
- TMEM263 (transmembrane protein 263)
- PPP3R1 (protein phosphatase 3 regulatory subunit B, alpha)
- RPS19 (ribosomal protein S19)
- TTC3 (tetratricopeptide repeat domain 3)
- RSAD2 (radical S-adenosyl methionine domain containing 2)
- HOOK2 (hook microtubule tethering protein 2)
- DNAJB11 (DnaJ heat shock protein family (Hsp40) member B11)
- MTDH (metadherin)

Decreased expression (100):
- NPSR1 (neuropeptide S receptor 1)
- PTMA (prothymosin alpha)
- CEMIP (cell migration inducing hyaluronidase 1)
- FAT1 (FAT atypical cadherin 1)
- NALF1 (NALCN channel auxiliary factor 1)
- ITGA6 (integrin subunit alpha 6)
- ATP1B1 (ATPase Na+/K+ transporting subunit beta 1)
- ANXA2 (annexin A2)
- FLNB (filamin B)
- EZR (ezrin)
- TMSB10 (thymosin beta 10)
- GREB1L (GREB1 like retinoic acid receptor coactivator)
- TNS4 (tensin 4)
- GPRC5A (G protein-coupled receptor class C group 5 member A)
- GRIN2B (glutamate ionotropic receptor NMDA type subunit 2B)
- AHNAK (AHNAK nucleoprotein)
- CD55 (CD55 molecule (Cromer blood group))
- SPTBN1 (spectrin beta, non-erythrocytic 1)
- KRT18 (keratin 18)
- GPHN (gephyrin)
- ACTN4 (actinin alpha 4)
- SLC12A2 (solute carrier family 12 member 2)
- KRT8 (keratin 8)
- DSPP (dentin sialophosphoprotein)
- ALCAM (activated leukocyte cell adhesion molecule)
- CADPS (calcium dependent secretion activator)
- ONECUT3 (one cut homeobox 3)
- SLC7A11 (solute carrier family 7 member 11)
- RNF217 (ring finger protein 217)
- PPARG (peroxisome proliferator activated receptor gamma)
- EHBP1 (EH domain binding protein 1)
- ANTXR2 (ANTXR cell adhesion molecule 2)
- YWHAZ (tyrosine 3-monooxygenase/tryptophan 5-monooxygenase activation protein zeta)
- SLCO1B3 (solute carrier organic anion transporter family member 1B3)
- PRSS3 (serine protease 3)
- FERMT1 (FERM domain containing kindlin 1)
- MAML2 (mastermind like transcriptional coactivator 2)
- S100A6 (S100 calcium binding protein A6)
- CALB1 (calbindin 1)
- RNF43 (ring finger protein 43)
- PTPRR (protein tyrosine phosphatase receptor type R)
- AGAP1 (ArfGAP with GTPase domain, ankyrin repeat and PH domain 1)
- LDHA (lactate dehydrogenase A)
- TPM4 (tropomyosin 4)
- PABPC1 (poly(A) binding protein cytoplasmic 1)
- ITGB4 (integrin subunit beta 4)
- MUC6 (mucin 6, oligomeric mucus/gel-forming (gene/pseudogene))
- FOXP1 (forkhead box P1)
- LMO7 (LIM domain 7)
- IMMP2L (inner mitochondrial membrane peptidase subunit 2)
- ASPH (aspartate beta-hydroxylase)
- SH3D19 (SH3 domain containing 19)
- ARHGAP32 (Rho GTPase activating protein 32)
- ABHD2 (abhydrolase domain containing 2, acylglycerol lipase)
- ZBTB20 (zinc finger and BTB domain containing 20)
- MAML3 (mastermind like transcriptional coactivator 3)
- PHLDA1 (pleckstrin homology like domain family A member 1)
- ROCK2 (Rho associated coiled-coil containing protein kinase 2)
- TBC1D5 (TBC1 domain family member 5)
- PRELID2 (PRELI domain containing 2)
- CDC42BPA (CDC42 binding protein kinase alpha)
- ITPR2 (inositol 1,4,5-trisphosphate receptor type 2)
- PIGR (polymeric immunoglobulin receptor)
- PKM (pyruvate kinase M1/2)
- MLEC (malectin)
- MED13L (mediator complex subunit 13L)
- PGK1 (phosphoglycerate kinase 1)
- GCC2 (GRIP and coiled-coil domain containing 2)
- BCAT1 (branched chain amino acid transaminase 1)
- MUC5AC (mucin 5AC, oligomeric mucus/gel-forming)
- NFIA (nuclear factor I A)
- PSD3 (pleckstrin and Sec7 domain containing 3)
- GMDS (GDP-mannose 4,6-dehydratase)
- RAD51B (RAD51 paralog B)
- PATJ (PATJ crumbs cell polarity complex component)
- PTPRK (protein tyrosine phosphatase receptor type K)
- DIAPH2 (diaphanous related formin 2)
- FUT8 (fucosyltransferase 8)
- ITGB1 (integrin subunit beta 1)
- LRCH1 (leucine rich repeats and calponin homology domain containing 1)
- SLC35F3 (solute carrier family 35 member F3)
- MGAT5 (alpha-1,6-mannosylglycoprotein 6-beta-N-acetylglucosaminyltransferase)
- RIN2 (Ras and Rab interactor 2)
- CD46 (CD46 molecule)
- KLF3 (KLF transcription factor 3)
- NDRG1 (N-myc downstream regulated 1)
- EHF (ETS homologous factor)
- LRBA (LPS responsive beige-like anchor protein)
- SMYD3 (SET and MYND domain containing 3)
- TBL1XR1 (TBL1X/Y related 1)
- PPP2R2A (protein phosphatase 2 regulatory subunit Balpha)
- SERINC5 (serine incorporator 5)
- DENND1A (DENN domain containing 1A)
- MSI2 (musashi RNA binding protein 2)
- HNRNPA2B1 (heterogeneous nuclear ribonucleoprotein A2/B1)
- TRIO (trio Rho guanine nucleotide exchange factor)
- DLG1 (discs large MAGUK scaffold protein 1)
- KIF5B (kinesin family member 5B)
- CDK6 (cyclin dependent kinase 6)
- NCOR1 (nuclear receptor corepressor 1)
